Regulation Of Intrinsic Membrane Properties And Excitability Of Striatopallidal Medium Spiny Neurons In HD CHDI112
Mus musculus, Enrichr library HDSigDB Mouse 2021

Set type: gene signatures collected for Huntington's disease research
Resource: https://www.hdinhd.org/

Genes (77):
- Gng13 (guanine nucleotide binding protein (G protein), gamma 13)
- Ppp3ca (protein phosphatase 3, catalytic subunit, alpha isoform)
- Prkcz (protein kinase C, zeta)
- Scn1a (sodium channel, voltage-gated, type I, alpha)
- Gnao1 (guanine nucleotide binding protein, alpha O)
- Chrm1 (cholinergic receptor, muscarinic 1, CNS)
- Kcnn3 (potassium intermediate/small conductance calcium-activated channel, subfamily N, member 3)
- Prkch (protein kinase C, eta)
- Prkd2 (protein kinase D2)
- Prkci (protein kinase C, iota)
- Prkca (protein kinase C, alpha)
- Kcnj3 (potassium inwardly-rectifying channel, subfamily J, member 3)
- Drd2 (dopamine receptor D2)
- Prkcq (protein kinase C, theta)
- Gnaq (guanine nucleotide binding protein, alpha q polypeptide)
- Gng8 (guanine nucleotide binding protein (G protein), gamma 8)
- Kcnq3 (potassium voltage-gated channel, subfamily Q, member 3)
- Homer2 (homer scaffolding protein 2)
- Itpr2 (inositol 1,4,5-triphosphate receptor 2)
- Cacna1b (calcium channel, voltage-dependent, N type, alpha 1B subunit)
- Gnb5 (guanine nucleotide binding protein (G protein), beta 5)
- Gnai2 (G protein subunit alpha i2)
- Gng4 (guanine nucleotide binding protein (G protein), gamma 4)
- Calm3 (calmodulin 3)
- Kcnj4 (potassium inwardly-rectifying channel, subfamily J, member 4)
- Gucy1b1 (guanylate cyclase 1, soluble, beta 1)
- Shank2 (SH3 and multiple ankyrin repeat domains 2)
- Gnaz (guanine nucleotide binding protein, alpha z subunit)
- Kcnd2 (potassium voltage-gated channel, Shal-related family, member 2)
- Shank3 (SH3 and multiple ankyrin repeat domains 3)
- Shank1 (SH3 and multiple ankyrin repeat domains 1)
- Cacna1d (calcium channel, voltage-dependent, L type, alpha 1D subunit)
- Kcna2 (potassium voltage-gated channel, shaker-related subfamily, member 2)
- Gng2 (guanine nucleotide binding protein (G protein), gamma 2)
- Kcnq2 (potassium voltage-gated channel, subfamily Q, member 2)
- Gnb2 (guanine nucleotide binding protein (G protein), beta 2)
- Itpr1 (inositol 1,4,5-trisphosphate receptor 1)
- Gng5 (G protein subunit gamma 5)
- Gnai3 (G protein subunit alpha i3)
- Pde9a (phosphodiesterase 9A)
- Gng3 (guanine nucleotide binding protein (G protein), gamma 3)
- Gucy1a1 (guanylate cyclase 1, soluble, alpha 1)
- Prkcb (protein kinase C, beta)
- Prkd3 (protein kinase D3)
- Gnb3 (guanine nucleotide binding protein (G protein), beta 3)
- Gngt1 (guanine nucleotide binding protein (G protein), gamma transducing activity polypeptide 1)
- Gng11 (guanine nucleotide binding protein (G protein), gamma 11)
- Prkcd (protein kinase C, delta)
- Cacna1a (calcium channel, voltage-dependent, P/Q type, alpha 1A subunit)
- Prkcg (protein kinase C, gamma)
- Gngt2 (guanine nucleotide binding protein (G protein), gamma transducing activity polypeptide 2)
- Ppp3cb (protein phosphatase 3, catalytic subunit, beta isoform)
- Gnb1 (guanine nucleotide binding protein (G protein), beta 1)
- Gnai1 (G protein subunit alpha i1)
- Gng10 (guanine nucleotide binding protein (G protein), gamma 10)
- Gna11 (guanine nucleotide binding protein, alpha 11)
- Pde10a (phosphodiesterase 10A)
- Homer3 (homer scaffolding protein 3)
- Scn2a (sodium channel, voltage-gated, type II, alpha)
- Gnb4 (guanine nucleotide binding protein (G protein), beta 4)
- Itpr3 (inositol 1,4,5-triphosphate receptor 3)
- Kcnj9 (potassium inwardly-rectifying channel, subfamily J, member 9)
- Gucy1a2 (guanylate cyclase 1, soluble, alpha 2)
- Kcnj5 (potassium inwardly-rectifying channel, subfamily J, member 5)
- Adora2a (adenosine A2a receptor)
- Ppp3cc (protein phosphatase 3, catalytic subunit, gamma isoform)
- Homer1 (homer scaffolding protein 1)
- Gng7 (guanine nucleotide binding protein (G protein), gamma 7)
- Gng12 (guanine nucleotide binding protein (G protein), gamma 12)
- Calm1 (calmodulin 1)
- Gucy1b2 (guanylate cyclase 1, soluble, beta 2)
- Calm2 (calmodulin 2)
- Prkd1 (protein kinase D1)
- Kcnj6 (potassium inwardly-rectifying channel, subfamily J, member 6)
- Prkce (protein kinase C, epsilon)
- Kcnma1 (potassium large conductance calcium-activated channel, subfamily M, alpha member 1)
- Plcb1 (phospholipase C, beta 1)
